Organism: Homo sapiens
Source: Enrichr library LINCS L1000 Chem Pert
Set type: genes differentially expressed after treatment with a drug or compound
Resource: https://clue.io/

Up-regulated or higher (7):
AKR1C1, CACYBP, CALCB, DSG2, H4C4, LINC01565, PPP1R17

Down-regulated or lower (13):
DLEC1, LAMP2, LGR4, IL12A, CASP1, BCAR3, TAX1BP1, IFNA14, KIAA0509, PPFIBP2, ITGB5, PRR16, FASTKD5

Set: CPC013 VCAP 6H-BRD-K06476055-10.0
